BRD-K77987382_-666_MCF7_6.0_h_10.0_um
Homo sapiens, Harmonizome dataset LINCS L1000 CMAP Signatures of Differentially Expressed Genes for Small Molecules

Set type: small molecule perturbation
Association: gene-small molecule associations by differential expression of gene following small molecule perturbation
Measurement: gene expression by L1000 assay

Increased expression (57):
MICAL2 ATF3 MBNL2 KCNMA1 CSNK1E LDLR DEPP1 FBLN1 AGR2 MAFF TLR4 CD44 NR4A3 FOSL1 NRN1 FHL1 FADS1 DKK1 UGDH 1060P11.3 IER3 ITGA6 PRNP CAV1 MCOLN1
CD58 NIBAN1 FABP4 POSTN CHAC1 TRIB2 RRBP1 MACF1 DDIT4 PTGER4 PPP1R15A AP1S2 SRSF6 TIAM1 ADH1B JUN HBEGF ANXA1 KDSR SDC4 DUSP4 G0S2 PLTP ACSL3 ANKRD10
ATP6V0E2 PLAT DSTN STC2 TMX4 ASPN ITM2A

Decreased expression (30):
- CD79A (CD79a molecule)
- IGFBP2 (insulin like growth factor binding protein 2)
- SLC1A1 (solute carrier family 1 member 1)
- PCLAF (PCNA clamp associated factor)
- MME (membrane metalloendopeptidase)
- DSC2 (desmocollin 2)
- KMO (kynurenine 3-monooxygenase)
- CD24 (CD24 molecule)
- DDX17 (DEAD-box helicase 17)
- BPHL (biphenyl hydrolase like)
- YWHAE (tyrosine 3-monooxygenase/tryptophan 5-monooxygenase activation protein epsilon)
- ARNT2 (aryl hydrocarbon receptor nuclear translocator 2)
- SWAP70 (switching B cell complex subunit SWAP70)
- DLK1 (delta like non-canonical Notch ligand 1)
- MMP7 (matrix metallopeptidase 7)
- CRABP2 (cellular retinoic acid binding protein 2)
- MAP7 (microtubule associated protein 7)
- CA12 (carbonic anhydrase 12)
- RTN2 (reticulon 2)
- IFITM1 (interferon induced transmembrane protein 1)
- NAT1 (N-acetyltransferase 1)
- PRKCI (protein kinase C iota)
- TUSC3 (tumor suppressor candidate 3)
- MS4A1 (membrane spanning 4-domains A1)
- HOXC6 (homeobox C6)
- TARP (TCR gamma alternate reading frame protein)
- KRT23 (keratin 23)
- BLNK (B cell linker)
- CLDN3 (claudin 3)
- PCOLCE (procollagen C-endopeptidase enhancer)
